# Artesunate_HS-578T

Organism: Homo sapiens
Source: Harmonizome dataset Tahoe Therapeutics Tahoe 100M Perturbation Atlas
Set type: drug perturbation
Association: gene-drug perturbation associations by differential expression of gene following drug perturbation
Measurement: gene expression by RNA-seq

Artesunate perturbation in HS-578T cell line (Tahoe Therapeutics)

Increased expression (100):
- SERPINE1 (serpin family E member 1)
- COL6A3 (collagen type VI alpha 3 chain)
- VEGFA (vascular endothelial growth factor A)
- MYH9 (myosin heavy chain 9)
- LDHA (lactate dehydrogenase A)
- IGFBP3 (insulin like growth factor binding protein 3)
- ERRFI1 (ERBB receptor feedback inhibitor 1)
- RPL3 (ribosomal protein L3)
- ITGA5 (integrin subunit alpha 5)
- CANX (calnexin)
- APP (amyloid beta precursor protein)
- INHBA (inhibin subunit beta A)
- PLEC (plectin)
- EEF2 (eukaryotic translation elongation factor 2)
- FLNA (filamin A)
- SLC39A14 (solute carrier family 39 member 14)
- HSP90AB1 (heat shock protein 90 alpha family class B member 1)
- COL6A1 (collagen type VI alpha 1 chain)
- MSN (moesin)
- PPP1R15A (protein phosphatase 1 regulatory subunit 15A)
- ITGA2 (integrin subunit alpha 2)
- ASPH (aspartate beta-hydroxylase)
- DPYSL2 (dihydropyrimidinase like 2)
- SMAD3 (SMAD family member 3)
- MAP4K4 (mitogen-activated protein kinase kinase kinase kinase 4)
- APLP2 (amyloid beta precursor like protein 2)
- FBN1 (fibrillin 1)
- CALR (calreticulin)
- MYO10 (myosin X)
- COL4A1 (collagen type IV alpha 1 chain)
- SDC2 (syndecan 2)
- RPL18A (ribosomal protein L18a)
- ACTN1 (actinin alpha 1)
- DCBLD2 (discoidin, CUB and LCCL domain containing 2)
- PHLDA1 (pleckstrin homology like domain family A member 1)
- RPL13A (ribosomal protein L13a)
- LTBP1 (latent transforming growth factor beta binding protein 1)
- POSTN (periostin)
- HNRNPA1 (heterogeneous nuclear ribonucleoprotein A1)
- SLC4A7 (solute carrier family 4 member 7)
- TNIP1 (TNFAIP3 interacting protein 1)
- NFE2L1 (NFE2 like bZIP transcription factor 1)
- HMGA2 (high mobility group AT-hook 2)
- TPM3 (tropomyosin 3)
- WWTR1 (WW domain containing transcription regulator 1)
- FAM107B (family with sequence similarity 107 member B)
- IER2 (immediate early response 2)
- MCL1 (MCL1 apoptosis regulator, BCL2 family member)
- HSPA8 (heat shock protein family A (Hsp70) member 8)
- LAMC1 (laminin subunit gamma 1)
- COL1A2 (collagen type I alpha 2 chain)
- SUPT5H (SPT5 homolog, DSIF elongation factor subunit)
- NT5E (5'-nucleotidase ecto)
- DNAJC5 (DnaJ heat shock protein family (Hsp40) member C5)
- DOCK5 (dedicator of cytokinesis 5)
- AXL (AXL receptor tyrosine kinase)
- SVIL (supervillin)
- HDLBP (high density lipoprotein binding protein)
- EIF4H (eukaryotic translation initiation factor 4H)
- NAV1 (neuron navigator 1)
- PPFIBP1 (PPFIB scaffold protein 1)
- BRD2 (bromodomain containing 2)
- YWHAQ (tyrosine 3-monooxygenase/tryptophan 5-monooxygenase activation protein theta)
- AMOTL1 (angiomotin like 1)
- PDIA6 (protein disulfide isomerase family A member 6)
- HIVEP2 (HIVEP zinc finger 2)
- TNS1 (tensin 1)
- CXCL8 (C-X-C motif chemokine ligand 8)
- PPP3CA (protein phosphatase 3 catalytic subunit alpha)
- RPS4X (ribosomal protein S4 X-linked)
- SRRM2 (serine/arginine repetitive matrix 2)
- COPG1 (coat protein complex I subunit gamma 1)
- GFPT2 (glutamine--fructose-6-phosphate transaminase 2)
- TPM4 (tropomyosin 4)
- ACTR2 (actin related protein 2)
- PCBP2 (poly(rC) binding protein 2)
- ARRDC3 (arrestin domain containing 3)
- SPTBN1 (spectrin beta, non-erythrocytic 1)
- CPNE1 (copine 1)
- OPTN (optineurin)
- LRRFIP1 (LRR binding FLII interacting protein 1)
- RFX8 (regulatory factor X8)
- SEPTIN9 (septin 9)
- MNMIP1 (manchette microtubule inner protein 1)
- GIGYF2 (GRB10 interacting GYF protein 2)
- SLC1A1 (solute carrier family 1 member 1)
- PPP1R18 (protein phosphatase 1 regulatory subunit 18)
- SET (SET nuclear proto-oncogene)
- PRSS23 (serine protease 23)
- ANTXR2 (ANTXR cell adhesion molecule 2)
- MICAL2 (microtubule associated monooxygenase, calponin and LIM domain containing 2)
- NHS (NHS actin remodeling regulator)
- ITGB5 (integrin subunit beta 5)
- SFPQ (splicing factor proline and glutamine rich)
- PLXNA1 (plexin A1)
- HSPA9 (heat shock protein family A (Hsp70) member 9)
- HNRNPA2B1 (heterogeneous nuclear ribonucleoprotein A2/B1)
- HDAC9 (histone deacetylase 9)
- PLEKHA4 (pleckstrin homology domain containing A4)
- FAT1 (FAT atypical cadherin 1)

Decreased expression (100):
HSPA5 FN1 TIMP3 VIM COL1A1 TMSB10 GAPDH HSP90B1 TRIO CADM1 IER3 CDH13 LOX ZBTB20 RPS6 RPS8 NDRG1 FNDC3B ALCAM KCNMA1 GBE1 FTL ACTG1 NAMPT DPYD
TRPS1 MTDH MT2A IL6ST DLG1 PTMA LGALS1 TGFBI ADAMTS6 RPL35A BHLHE40 SERPINE2 ABI3BP PFKFB4 RBMS3 NKAIN3 MAP4 SMYD3 PARP14 CUX1 SUPT3H YWHAZ RPL28 CA12 CNTN5
S100A9 RPL5 MAML2 LOC112694756 RPL34 PALLD PRELID2 PPP3CC CAVIN1 RAB1A KIF13A UBC ZFPM2 PXDN KMT2C EHD2 WASF2 ROBO1 NALF1 HILPDA SEMA5A FGFR1 SCD RACK1 RPS25
ZMYND8 VDAC1 GOLGB1 QKI BNC2 RPL26 RPLP1 SEC22A UBR5 ZNF292 AP3B1 BBX S100A6 RPS24 MARCKS RPL12 RPS19 RPLP2 MKLN1 CAV1 SPDYA UBE2E2 TPT1 SQSTM1 IFITM3
